Gene list: CPC006 A375 24H-BRD-K05649647-20.0
Species: Homo sapiens
Database: Enrichr library LINCS L1000 Chem Pert
Set type: genes differentially expressed after treatment with a drug or compound
Resource: https://clue.io/

Up-regulated or higher (85):
- ABHD4 (abhydrolase domain containing 4, N-acyl phospholipase B)
- ACP1 (acid phosphatase 1)
- ADCY2 (adenylate cyclase 2)
- AKR1C2 (aldo-keto reductase family 1 member C2)
- AKT1 (AKT serine/threonine kinase 1)
- ALG12 (ALG12 alpha-1,6-mannosyltransferase)
- ANP32A (acidic nuclear phosphoprotein 32 family member A)
- ARHGEF3 (Rho guanine nucleotide exchange factor 3)
- ASCL1 (achaete-scute family bHLH transcription factor 1)
- ASRGL1 (asparaginase and isoaspartyl peptidase 1)
- ATP11B (ATPase phospholipid transporting 11B (putative))
- ATP2B1 (ATPase plasma membrane Ca2+ transporting 1)
- BBLN (bublin coiled coil protein)
- BRD3OS (BRD3 opposite strand)
- BTF3P11 (basic transcription factor 3 pseudogene 11)
- C2CD5 (C2 calcium dependent domain containing 5)
- C5 (complement C5)
- CACNG4 (calcium voltage-gated channel auxiliary subunit gamma 4)
- CASP1 (caspase 1)
- CASP8 (caspase 8)
- CBLL1 (Cbl proto-oncogene like 1)
- CCDC144A (coiled-coil domain containing 144A)
- CCL25 (C-C motif chemokine ligand 25)
- CCND1 (cyclin D1)
- CD40 (CD40 molecule)
- CDH3 (cadherin 3)
- CDHR1 (cadherin related family member 1)
- CDKN2D (cyclin dependent kinase inhibitor 2D)
- CEP72 (centrosomal protein 72)
- CEP76 (centrosomal protein 76)
- CGGBP1 (CGG triplet repeat binding protein 1)
- CHRNA9 (cholinergic receptor nicotinic alpha 9 subunit)
- CHST5 (carbohydrate sulfotransferase 5)
- CNTN1 (contactin 1)
- CPA4 (carboxypeptidase A4)
- CREBL2 (cAMP responsive element binding protein like 2)
- CRTAP (cartilage associated protein)
- CXCL11 (C-X-C motif chemokine ligand 11)
- CYP2E1 (cytochrome P450 family 2 subfamily E member 1)
- CYP2J2 (cytochrome P450 family 2 subfamily J member 2)
- DBH (dopamine beta-hydroxylase)
- DCAF10 (DDB1 and CUL4 associated factor 10)
- DNAH9 (dynein axonemal heavy chain 9)
- DYNC2LI1 (dynein cytoplasmic 2 light intermediate chain 1)
- EN2 (engrailed homeobox 2)
- ENSA (endosulfine alpha)
- EPN2 (epsin 2)
- ERAP1 (endoplasmic reticulum aminopeptidase 1)
- ERLIN1 (ER lipid raft associated 1)
- ESR1 (estrogen receptor 1)
- ETV5 (ETS variant transcription factor 5)
- EZH1 (enhancer of zeste 1 polycomb repressive complex 2 subunit)
- FERRY3 (FERRY endosomal RAB5 effector complex subunit 3)
- FRS3 (fibroblast growth factor receptor substrate 3)
- FSCN1 (fascin actin-bundling protein 1)
- GAR1 (GAR1 ribonucleoprotein)
- GDI2 (GDP dissociation inhibitor 2)
- GPD2 (glycerol-3-phosphate dehydrogenase 2)
- GRID2 (glutamate ionotropic receptor delta type subunit 2)
- GRSF1 (G-rich RNA sequence binding factor 1)
- GTSE1 (G2 and S-phase expressed 1)
- H4C1 (H4 clustered histone 1)
- HDAC1 (histone deacetylase 1)
- HLF (HLF transcription factor, PAR bZIP family member)
- HNRNPH2 (heterogeneous nuclear ribonucleoprotein H2)
- HSD17B11 (hydroxysteroid 17-beta dehydrogenase 11)
- LDLRAP1 (low density lipoprotein receptor adaptor protein 1)
- MAGOHB (mago homolog B, exon junction complex subunit)
- MAIP1 (matrix AAA peptidase interacting protein 1)
- MNAT1 (MNAT1 component of CDK activating kinase)
- PKP3 (plakophilin 3)
- PLS1 (plastin 1)
- PLSCR2 (phospholipid scramblase 2)
- POLE2 (DNA polymerase epsilon 2, accessory subunit)
- PPP1R14B (protein phosphatase 1 regulatory inhibitor subunit 14B)
- PPP3R1 (protein phosphatase 3 regulatory subunit B, alpha)
- PRKAG2 (protein kinase AMP-activated non-catalytic subunit gamma 2)
- RPA2 (replication protein A2)
- SLC29A1 (solute carrier family 29 member 1 (Augustine blood group))
- TAX1BP1 (Tax1 binding protein 1)
- TCERG1 (transcription elongation regulator 1)
- THAP11 (THAP domain containing 11)
- TOPBP1 (DNA topoisomerase II binding protein 1)
- TPM1 (tropomyosin 1)
- VEGFA (vascular endothelial growth factor A)

Down-regulated or lower (48):
- ACRV1 (acrosomal vesicle protein 1)
- ADGRB3 (adhesion G protein-coupled receptor B3)
- ADGRE3 (adhesion G protein-coupled receptor E3)
- ADRB3 (adrenoceptor beta 3)
- AHCYL2 (adenosylhomocysteinase like 2)
- ALDH18A1 (aldehyde dehydrogenase 18 family member A1)
- ANKRA2 (ankyrin repeat family A member 2)
- APC2 (APC regulator of Wnt signaling pathway 2)
- API5 (apoptosis inhibitor 5)
- APLNR (apelin receptor)
- APOA1 (apolipoprotein A1)
- ARHGAP26 (Rho GTPase activating protein 26)
- ASAP3 (ArfGAP with SH3 domain, ankyrin repeat and PH domain 3)
- ASGR2 (asialoglycoprotein receptor 2)
- ATP6V1D (ATPase H+ transporting V1 subunit D)
- AURKA (aurora kinase A)
- AVEN (apoptosis and caspase activation inhibitor)
- BTD (biotinidase)
- C6orf62 (chromosome 6 open reading frame 62)
- CHRNA4 (cholinergic receptor nicotinic alpha 4 subunit)
- COL10A1 (collagen type X alpha 1 chain)
- CXCR3 (C-X-C motif chemokine receptor 3)
- CYP1A1 (cytochrome P450 family 1 subfamily A member 1)
- CYP2C9 (cytochrome P450 family 2 subfamily C member 9)
- DUSP4 (dual specificity phosphatase 4)
- FKBP1A (FKBP prolyl isomerase 1A)
- GHR (growth hormone receptor)
- GJB3 (gap junction protein beta 3)
- HLF (HLF transcription factor, PAR bZIP family member)
- ID4 (inhibitor of DNA binding 4)
- IFNA14 (interferon alpha 14)
- ITGB3 (integrin subunit beta 3)
- KIFBP (kinesin family binding protein)
- KLHL22 (kelch like family member 22)
- MELK (maternal embryonic leucine zipper kinase)
- NR2F6 (nuclear receptor subfamily 2 group F member 6)
- PIGB (phosphatidylinositol glycan anchor biosynthesis class B)
- PMPCA (peptidase, mitochondrial processing subunit alpha)
- PNLIPRP2 (pancreatic lipase related protein 2 (gene/pseudogene))
- PTPRC (protein tyrosine phosphatase receptor type C)
- PUF60 (poly(U) binding splicing factor 60)
- RARB (retinoic acid receptor beta)
- RNMT (RNA guanine-7 methyltransferase)
- SACK1E (scaffolding CK1 anchoring protein E)
- SATB1 (SATB homeobox 1)
- STAT5B (signal transducer and activator of transcription 5B)
- ZNF783 (zinc finger protein 783)
- ZNHIT2 (zinc finger HIT-type containing 2)
